# CPC001 HA1E 24H-ic 261-10.0

Organism: Homo sapiens
Source: Enrichr library LINCS L1000 Chem Pert
Set type: genes differentially expressed after treatment with a drug or compound
Resource: https://clue.io/

Up-regulated or higher (101):
ADAP1, ALG12, PDX1, EPHA3, H2BC8, FERMT2, IL6ST, SNX11, PLPBP, CTNNAL1, IER3, CDC23, BMP7, CA12, NTRK2, YME1L1, HMG20B, TAPBPL, IREB2, TADA3, HDAC6, ITPK1, IMPG1, FAM171A1, PODNL1,
CPOX, JAK3, MACF1, ITGB1BP1, RRN3P1, CDK17, RHOV, EPHX2, LMO4, ITCH, EIF2B3, TJAP1, PRPF18, IL16, PTMA, COL4A6, CCDC144A, CPNE6, FAM13B, RBKS, P2RY13, LRTM1, TAF1A, SYNRG, LHCGR,
IDS, CCND1, CBX3, CCND2, SH3BP5, ITSN1, EI24, CDH3, KPNA6, WSB1, KAZALD1, CEP104, ATXN10, KAT8, MAT2A, MPZL1, TMEM62, ITGA2B, MOG, NRF1, LIMCH1, CA4, MAP3K12, ODR4, PLA2G2E,
IGHMBP2, ATP2B2, APAF1, PEA15, KCNK7, CTSB, SPIDR, RPAIN, OGT, FSD1, DTNB, AMPH, AHCYL2, WASHC3, IL17RB, TIMM9, ETF1, OSBPL7, UBR7, RAD50, CXCL2, CAST, P4HA2, IFT81, TCTN3,
NVL

Down-regulated or lower (116):
SLC1A1, GAPDH, DNAJC9, ACSBG1, CTDSP1, FZD1, GGCX, CCDC59, IL17RC, CSPG4, WIPI1, CCL22, B9D2, ADCY10, TP53BP1, C11orf71, ATP8A1, RECK, COCH, B4GALT7, C1orf21, CLEC16A, ACRV1, CCNC, EPB41L1,
PDIA6, CDK2, EDN2, TANC2, JMJD7, TIPARP, CHML, CEP135, BBIP1, GRK6, PPFIBP2, GNAT1, CDK5R1, NFIL3, ATP9B, GFPT1, GALR3, BORA, FNDC4, CNOT8, LYRM1, WASF3, EGOT, GLP2R, CENPM,
H2AC11, PTGS1, GRM5, CCDC92, REX1BD, BEX4, ATP2C1, KDELR2, APRT, RRN3, ARHGAP1, CXCR3, IL1A, PRCP, CTDP1, APC2, NAXD, ADCY2, ARFIP2, GGA2, PLXND1, DPT, JMJD6, CDH2, GLUD2,
AKT1, NOTCH1, ATXN7L1, ACOX1, STAMBP, DDX47, IGFBP2, GNAO1, GULP1, HEBP1, CA12, CNPY2, CAPRIN2, DNASE2, C6orf62, AGAP2, MYL9, TM9SF3, COQ8A, ADAMTS9, CD7, APOE, FAIM, CSNK2A1, ABHD5,
GNB5, ARTN, IGL, DSCR4, CHRDL1, NIBAN1, ERG, DPYD, CENPN, SHB, ARID5B, PTGER4, CASS4, HLF, PYY, ST3GAL5
